BRD-A05680309_MLS-0390982_HA1E_6.0_h_10.0_um
Homo sapiens, Harmonizome dataset LINCS L1000 CMAP Signatures of Differentially Expressed Genes for Small Molecules

Set type: small molecule perturbation
Association: gene-small molecule associations by differential expression of gene following small molecule perturbation
Measurement: gene expression by L1000 assay

Increased expression (50):
IL32, GCLM, CFB, MYB, PPARG, FGL1, STC1, CHI3L2, MT2A, HPX, ORM1, INHBA, MT1H, SOD2, MAP4K4, EIF2S3, CPS1, SLC39A14, BIRC2, ALDH1A3, ALB, IGHMBP2, ISG15, S100P, C5,
ANXA7, CYP1B1, AHSG, ADIRF, TAF1D, TNFAIP6, NFKBIA, RELB, 1060P11.3, MT1M, MT1HL1, TM4SF1, MT1E, CCL2, TNFAIP3, FABP1, CXCL8, THBS2, ALCAM, MT1X, MAGEA6, DHRS2, PNO1, BIRC3, MAGEA3

Decreased expression (46):
- DNAJB6 (DnaJ heat shock protein family (Hsp40) member B6)
- GSN (gelsolin)
- DDX3Y (DEAD-box helicase 3 Y-linked)
- NT5DC2 (5'-nucleotidase domain containing 2)
- GZMB (granzyme B)
- HBB (hemoglobin subunit beta)
- SELENOP (selenoprotein P)
- ADGRL2 (adhesion G protein-coupled receptor L2)
- KCTD12 (potassium channel tetramerization domain containing 12)
- FZD2 (frizzled class receptor 2)
- NUPR1 (nuclear protein 1, transcriptional regulator)
- PLXNC1 (plexin C1)
- S100A8 (S100 calcium binding protein A8)
- STMN2 (stathmin 2)
- CITED2 (Cbp/p300 interacting transactivator with ED-rich tail 2)
- GSTA4 (glutathione S-transferase alpha 4)
- P2RY14 (purinergic receptor P2Y14)
- STUB1 (STIP1 homology and U-box containing protein 1)
- ATP6V1D (ATPase H+ transporting V1 subunit D)
- GJA1 (gap junction protein alpha 1)
- CASP1 (caspase 1)
- REEP1 (receptor accessory protein 1)
- DEPTOR (DEP domain containing MTOR interacting protein)
- PFKM (phosphofructokinase, muscle)
- CAP2 (cyclase associated actin cytoskeleton regulatory protein 2)
- GADD45B (growth arrest and DNA damage inducible beta)
- NEFL (neurofilament light chain)
- SERPINB1 (serpin family B member 1)
- CD24 (CD24 molecule)
- IMPA2 (inositol monophosphatase 2)
- CRABP2 (cellular retinoic acid binding protein 2)
- TSPAN13 (tetraspanin 13)
- ENPP2 (ectonucleotide pyrophosphatase/phosphodiesterase 2)
- CRYAB (crystallin alpha B)
- GPX3 (glutathione peroxidase 3)
- HPGD (15-hydroxyprostaglandin dehydrogenase)
- C1QA (complement C1q A chain)
- S100A9 (S100 calcium binding protein A9)
- GRN (granulin precursor)
- ERBB2 (erb-b2 receptor tyrosine kinase 2)
- FGF9 (fibroblast growth factor 9)
- AHNAK2 (AHNAK nucleoprotein 2)
- ZMYND8 (zinc finger MYND-type containing 8)
- SPRY1 (sprouty RTK signaling antagonist 1)
- HOPX (HOP homeobox)
- TXNIP (thioredoxin interacting protein)
